CARD11
Homo sapiens, Harmonizome dataset LINCS L1000 CMAP CRISPR Knockout Consensus Signatures

caspase recruitment domain family, member 11. The protein encoded by this gene belongs to the membrane-associated guanylate kinase (MAGUK) family, a class of proteins that functions as molecular scaffolds for the assembly of multiprotein complexes at specialized regions of the plasma membrane. This protein is also a member of the CARD protein family, which is defined by carrying a characteristic caspase-associated recruitment domain (CARD). This protein has a domain structure similar to that of CARD14 protein. The CARD domains of both proteins have been shown to specifically interact with BCL10, a protein known to function as a positive regulator of cell apoptosis and NF-kappaB activation. When expressed in cells, this protein activated NF-kappaB and induced the phosphorylation of BCL10. [provided by RefSeq, Jul 2008] (NCBI Entrez Gene Database, 84433)

Link: https://ncbi.nlm.nih.gov/gene/84433
Set type: gene perturbation
Association: gene-gene associations by differential expression of gene A following perturbation of gene B
Measurement: gene expression by L1000 assay

Increased expression (250):
PCNA, RPS4Y1, LTF, RARRES1, CDC20, AMACR, BPHL, SCGB2A1, GALNT6, CEACAM5, MNAT1, TUBA1A, FAM171A1, SLC44A4, DCXR, SLC22A4, HSD11B1, SPARC, GMDS, ASRGL1, HMGB3, PDZK1, PADI2, MYRIP, TPM2,
PBLD, MCAM, RASSF2, CCN2, PCLAF, HS3ST1, NFIB, PUF60, GINS2, ARL3, PER2, DMD, PCYOX1, PSD3, ID3, IMPDH2, MSLN, TOX3, LEFTY1, RAB40B, DRAM1, ODAM, SNRPB, EFEMP1, SCNN1A,
DHTKD1, DIXDC1, SEC14L2, TMEM47, EIF1AY, SPOCK1, SLC4A4, ADH1C, ESR1, CCNA2, GINS1, LIG1, SLC6A14, CRYBG1, DIRAS3, SEPHS1, QDPR, RFNG, NUDT21, TNFSF10, ZBED1, TYMS, YTHDF1, HMGB2, MT1F,
SERPINB6, ANOS1, NR3C1, ADAMDEC1, TFDP1, MT1H, NEDD9, PLCB4, GCAT, NME4, SMAD6, ANPEP, SLC39A8, PBX1, GRB14, CRISP3, MSMB, TSPAN1, MLF1, RHOBTB1, ADRA2A, S100P, BIRC5, FOXM1, WWTR1,
ASF1B, BAMBI, TRIP13, THBS1, MMRN1, HELLS, SULT1E1, LDLRAD4, CHKB, MCM6, TM7SF3, MT1HL1, SUMO3, TADA2A, LTA4H, AHI1, TUBB4B, MGP, PXMP2, MYO5C, EHHADH, SIVA1, NMT2, KDM5D, LY75,
STK38L, CLEC11A, STOM, SORL1, PCGF2, VOPP1, PRPF4, SALL1, CDCA4, ALDH1A1, SUCLG2, AQP9, IARS2, TCIM, BMP6, DCUN1D4, CRYL1, DHFR, MTHFD1, MT1E, NEBL, WWOX, ELAPOR1, SLC5A6, MCM2,
LRIG1, CPS1, IMPA2, ALDH2, ADI1, NUDT6, PER3, CALML4, UGT2A3, PIP5K1B, NPY, ZNF204P, GLYAT, OLFM4, TSPYL4, ALDH18A1, GPD1L, SH3BP4, IL17RB, MEF2C, CYP1A1, SHCBP1, PCCA, TOR1A, CRIP1,
SRC, COX15, GBA3, EPAS1, CDK2AP1, DNAJC9, ARID4A, HSDL2, ADH6, DRC9, LSM2, DACH1, SAP30, PSMB8, PRR5L, CADPS2, UNG, THYN1, PCK1, UBR7, CUX2, FHL1, AKAP7, TSEN2, LSM5,
NOVA1, NAAA, VANGL1, GPSM2, GCK, CHEK1, ADAM28, FAM149A, DLGAP5, CBR3, EMX2, IL10RB, CEACAM6, ANG, ALDH8A1, TTC19, RPGRIP1L, NASP, CSF2RB, SLC27A5, ITPR2, DDX3Y, IVNS1ABP, IRX5, DKK3,
CRYM, CCDC85B, SNCA, GALNT11, BBS7, MCM5, EOGT, ERG, ALDH5A1, ARL6IP1, JADE2, DUSP3, ERLIN1, RPS6KA1, CDS2, LGR5, PLK1, ST6GAL1, GK3, UBE2J1, GPX4, COX16, IMPACT, SPATA7, NQO2

Decreased expression (247):
CXCL8, ASS1, MAGEA3, ATF3, SPINK1, PEG10, DDIT3, XIC, ASNS, CHAC1, SNAI2, RGS16, EGR1, SLC38A1, CD55, HMGCS1, SUPV3L1, CLEC2B, DCN, NEAT1, JUNB, SSX1, HSPA1A, STK10, LEF1,
HMOX1, DNAJA3, MMP2, GADD45A, AKR1B10, PGGHG, AEBP1, DHRS2, ADM, EIF5A, LRRC15, GPC3, SFRP4, COL15A1, RTN2, COL11A1, H2BC12, PIEZO2, THBS2, DDR2, H2AC6, IKBKE, PDGFRA, LPIN1, SPON2,
SLC3A2, SPRY1, NPTX2, SC5D, ABHD3, DCT, PCOLCE, CCL2, GBP2, CTSK, FGA, LGALS3BP, GPX2, RHOBTB3, ANKRD10, HOXC6, ELN, GULP1, STC2, FBLN1, SLC2A1, FCMR, TWIST1, PMAIP1, MFAP4,
NAV3, LGALS8, H2BC5, NAMPT, P3H2, NEFM, MAGEA12, KRT14, ACKR1, IRS2, IL32, RAP1GAP, HSPA6, G0S2, CHIC2, CTSL, COL14A1, SLC7A8, TPSAB1, F13A1, GAS7, GOLGA8A, CD69, FADS3, EVI2A,
CITED1, IGF2BP3, GJA1, SHC1, ALB, TM4SF4, CX3CR1, HSPB8, NIT1, TPP2, MEST, ROBO1, DUSP5, TES, PLA2G2A, ATP6V1C1, TIPARP, OPN3, ANK2, IL6, SLC2A6, CD36, SELENOP, H2BC9, C11orf21,
BEX3, COL16A1, SERPINB2, REXO2, LY96, TMEM158, CTSA, INHBB, TAX1BP1, MAPK8IP3, MAGEA1, CEL, FABP4, WDR45, KDM6A, SPRY2, CREG1, MAFB, HIRA, ETS1, BEX1, FMOD, TRIB3, LCP1, DLK1,
CLTB, AKAP12, BLVRB, S100A9, CALML3, GLA, TBL2, EGFL6, CCN3, GAL, SCD5, TFRC, CDC42, HK2, DRAP1, INPP4B, SARS1, KRT17, IL24, ADAM12, PERP, SLC2A3, MLLT11, L1CAM, COL9A3,
CLDN1, ABCC10, TARS1, EPHB6, MRPS30, STX4, MBNL2, GABRE, OSER1, WDR13, SDC3, PELI1, NPC1, PPL, TRIM29, SLIT2, CCDC86, LAMB1, NNAT, EXT1, IFI6, RNF128, TTN, IFIT3, GTPBP2,
S100A8, MMP11, APOA1, LGALS4, H1-2, H2BC21, TIMM17B, ATP6V0C, TENM3, HLA-DRB1, MIR22HG, NIBAN1, MXI1, PRSS3, PLXNC1, MYC, CIDEC, PTN, RPS6KA3, HADHB, TFAP2C, CLCN7, OAS1, RTCA, ORMDL2,
SVEP1, HLA-DRA, TSPAN32, ITGA6, PTS, SPRR2B, DUSP2, SIN3B, C1R, ESYT1, ARMCX3, HOXD1, NELL2, SPANXD, ISLR, NUPR1, PRAME, GSTA1, BTG3, C3, TMEM70, USP15
